Gene set: ERK5-IN-2_NCI-H596
Species: Homo sapiens
Database: Harmonizome dataset Tahoe Therapeutics Tahoe 100M Perturbation Atlas
Description: ERK5-IN-2 perturbation in NCI-H596 cell line (Tahoe Therapeutics)
Set type: drug perturbation
Association: gene-drug perturbation associations by differential expression of gene following drug perturbation
Measurement: gene expression by RNA-seq

Increased expression (49):
- IGF2 (insulin like growth factor 2)
- HSP90B1 (heat shock protein 90 beta family member 1)
- DSCAM (DS cell adhesion molecule)
- UBE2H (ubiquitin conjugating enzyme E2 H)
- NDRG1 (N-myc downstream regulated 1)
- FN1 (fibronectin 1)
- MORF4L2 (mortality factor 4 like 2)
- TPT1 (tumor protein, translationally-controlled 1)
- PRELID2 (PRELI domain containing 2)
- AKAP12 (A-kinase anchoring protein 12)
- RPS6 (ribosomal protein S6)
- KCNMA1 (potassium calcium-activated channel subfamily M alpha 1)
- EEF2 (eukaryotic translation elongation factor 2)
- RPLP1 (ribosomal protein lateral stalk subunit P1)
- HSPD1 (heat shock protein family D (Hsp60) member 1)
- HSP90AB1 (heat shock protein 90 alpha family class B member 1)
- FLNB (filamin B)
- RPS12 (ribosomal protein S12)
- RPLP0 (ribosomal protein lateral stalk subunit P0)
- PABPC1 (poly(A) binding protein cytoplasmic 1)
- RPL23 (ribosomal protein L23)
- RABGEF1 (RAB guanine nucleotide exchange factor 1)
- TPM4 (tropomyosin 4)
- GOLGA4 (golgin A4)
- HSPH1 (heat shock protein family H (Hsp110) member 1)
- ATXN1 (ataxin 1)
- ANKRD11 (ankyrin repeat domain 11)
- BBX (BBX high mobility group box domain containing)
- SERPINE1 (serpin family E member 1)
- FNDC3B (fibronectin type III domain containing 3B)
- RPL19 (ribosomal protein L19)
- CDH11 (cadherin 11)
- PRRC2C (proline rich coiled-coil 2C)
- TRIO (trio Rho guanine nucleotide exchange factor)
- TXNRD1 (thioredoxin reductase 1)
- TMSB10 (thymosin beta 10)
- APP (amyloid beta precursor protein)
- SRPK2 (SRSF protein kinase 2)
- TAX1BP1 (Tax1 binding protein 1)
- RPS3 (ribosomal protein S3)
- SAMD4A (sterile alpha motif domain containing 4A)
- ERO1A (endoplasmic reticulum oxidoreductase 1 alpha)
- NAMPT (nicotinamide phosphoribosyltransferase)
- HSP90AA1 (heat shock protein 90 alpha family class A member 1)
- VIM (vimentin)
- PRKCA (protein kinase C alpha)
- RIGI (RNA sensor RIG-I)
- RAP1B (RAP1B, member of RAS oncogene family)
- SMYD3 (SET and MYND domain containing 3)

Decreased expression (42):
PDE4D PDE10A EFNA5 RORA PTPRM NKD1 CDH13 IMMP2L EGFR ASPH GPC6 ROBO1 NFAT5 FNDC3A PLCB1 PTMA GAPDH ADARB2 DST THSD4 KMT2C DOCK4 GRB10 SRGAP1 PSD3
SETD5 PITPNC1 PDLIM5 ZC3HAV1 ROBO2 MYO1E SLC2A13 HNRNPU CD55 VCL AGAP1 PDE3A GBE1 PARD3 TCF12 SLTM ELOVL5
